Aspirin_NCI-H661
Homo sapiens, Harmonizome dataset Tahoe Therapeutics Tahoe 100M Perturbation Atlas

Aspirin perturbation in NCI-H661 cell line (Tahoe Therapeutics)

Set type: drug perturbation
Association: gene-drug perturbation associations by differential expression of gene following drug perturbation
Measurement: gene expression by RNA-seq

Increased expression (100):
ZNF292 HDAC9 PDGFC MKLN1 DST COL5A2 TSC22D2 SEMA3C ZFAND3 ZEB2 YAP1 USP3 NCKAP1 HYCC1 HSPD1 HNRNPU HNRNPA2B1 FAM171B VAPA ADAM9 ATP5F1B SEMA3A CDC73 PPP1R12A EIF4G2
CORO1C PRTG SLC38A2 MEMO1 EEF1A1 FIGN WDR43 METAP2 HEY1 MEF2A ITGB1 HIF1A THBS1 ITGAV OSBPL9 FBXO11 UBE3A CDH6 JMJD1C DCBLD2 MDFIC USP25 ALDH1A1 HSP90AB1 BCLAF1
POLR2B SMCHD1 RERE ZNF608 CUL3 MATR3 RTN4 TOX PCBP2 ID2 TAB2 CRY1 RLF CTPS1 PRR16 LAMC1 LHFPL6 TBC1D12 NFAT5 PHLPP1 KMT2C EPB41L2 RPL3 PDS5B DNAJC5
ANK2 CCT2 PRKDC PUM1 DHX9 PICALM RYBP NDUFV2 HNRNPH3 AKAP13 YWHAQ PSMD14 UBR4 GPC4 VCL IWS1 TXNRD1 PPP4R1 RHEB SMURF2 NFKBIA CNOT4 DENND4A ADGRL3 DYRK1A

Decreased expression (100):
VIM, PTMA, HSPA5, GPC3, HSP90B1, GAPDH, ERBB4, CADM2, TMSB10, TOP2A, RPS16, PCDH9, HCN1, RBMS3, ROBO1, RPS8, PCLO, SPAG9, CTNNA2, CDH10, SIPA1L3, ZC3HAV1, MARCKS, TMTC2, P4HA1,
IMMP2L, TPR, WSB1, RPL35A, PSMA7, COL11A1, CTNNA3, SRP54, CEP350, COL1A2, MEIS2, ARID2, GNAS, TTC28, SNX6, TPT1, LRRC4C, NPAS3, RPL37, KPNB1, HS3ST5, TAS2R14, RPL34, CSMD3, RPS19,
ACTG1, RPS6KC1, PHIP, RPLP1, NUCKS1, MKI67, BIRC6, CALR, CAVIN1, PPIG, BMPR1A, ENO1, KTN1, RPS3, NTM, B2M, RAB31, IRF2BP2, ISG15, NACA, GULP1, RIGI, PRKD1, NFIA, SREBF2,
ZFP36L1, ADNP, RPS29, RAB6A, RABGAP1L, CUX1, FTL, NF1, DCAF7, RPLP2, PGK1, HERC4, RAB2A, LOC102724023, RPL37A, GNPDA1, NSD3, FBXO17, CENPF, TPM4, SFRP4, DDIT4, RPL31, BPTF, RPS24
